Organism: Homo sapiens
Source: Enrichr library LINCS L1000 Chem Pert Consensus Sigs
Set type: genes differentially expressed after treatment with a drug or compound
Resource: https://maayanlab.cloud/sigcom-lincs/#/Download

Up-regulated or higher (246):
ABCB6, ABCC3, ABCC5, ABCF2, ACTN1, ADAMTS1, ADARB1, ADCY1, ADH5, ADIRF, AGRN, AGT, ALDH3A2, ALDH4A1, ANPEP, AP1S1, AREG, ASAP1, ASNS, ASXL2, ATP1A1, ATP6V0E2, AZU1, BASP1, BPI,
C5AR1, CAD, CADM1, CAMK2B, CAMK2N1, CAMP, CAPN1, CAST, CAVIN1, CBX6, CCL2, CCR7, CD320, CD99, CDC25B, CDK14, CDK5R1, CDK6, CDR2L, CEACAM8, CES1, CFD, CHGB, CHL1, CHN1,
CIZ1, CKB, CLC, CLPB, CLU, CNOT4, COL18A1, COL4A5, COL5A1, COL6A1, COL7A1, CRK, CST3, CTSG, DEFA4, DST, ECM1, EDEM1, EDN1, EHD3, ELANE, ENPP2, EPHB6, EREG, F13A1,
FAM13A, FCMR, FEZ1, FEZ2, FGFR3, FKBP11, FKBP14, FOXF1, FOXF2, FPGS, FPR1, G0S2, G6PD, GLUL, GNA11, GNAS, GOLIM4, GPI, GPR183, GRB14, GSDME, GSTK1, HBB, HILPDA, HOXB6,
HP, IARS2, ID3, IFI30, IFI44L, IGFBP2, IGFBP5, IGHMBP2, IGLL1, IL7R, IMPDH1, ITPK1, ITPKB, IVNS1ABP, JADE2, JCHAIN, KIF1C, KPNB1, KRT13, KYNU, L1CAM, LAMB1, LARP1, LEF1, LRIG1,
LTF, LY6E, MAFB, MAGEA1, MAGEA12, MAGEA3, MAGEA6, MAMLD1, MAP1A, MAP1S, MAPT, MECOM, MEIS1, MEPCE, MET, MGLL, MICALL1, MID1IP1, MLPH, MMD, MMP9, MS4A1, MT1E, MT1G, MT1M,
MT2A, MUC1, MYLK, NAMPT, NCAPD3, NFE2L2, NID1, OLFM4, P4HTM, PAX5, PAXIP1, PBX3, PCOLCE, PDE2A, PEA15, PFAS, PGGHG, PIK3R1, PKM, PLAT, PLBD1, PLIN3, PLXNA1, PLXNB2, POGK,
PON2, POU2AF1, PPARG, PPL, PRDX2, PSCA, PTN, RAB13, RASSF2, REG1A, REPIN1, RNASE3, RNF187, RRS1, RSL1D1, S100A2, S100A8, S100A9, SATB1, SCG2, SCML1, SEC16A, SELENBP1, SELENOP, SESN1,
SF3B2, SLC1A3, SLC25A13, SLC5A6, SLC6A8, SMYD2, SNAP25, SON, SORBS2, SPATA20, SPDEF, SPINK1, SRPX, STEAP3, SUV39H1, SYBU, SYNGR3, TBX2, TCAF1, TCF4, TCL1A, TGFB1, TGM2, TIAM1, TLE5,
TMEM164, TPD52L2, TRIB2, TRIM28, TRIP6, TTC3, TTR, UBA1, UBE3C, VAT1, WASL, WLS, WNT5A, ZBTB16, ZCCHC14, ZKSCAN1, ZNF282, ZNF512B, ZNF586, ZSWIM8, ZYX

Down-regulated or lower (245):
ABCG2, ABLIM1, ACTC1, ADCY7, ADGRG2, ADGRG6, ADRB2, AGO2, AGTPBP1, ANXA1, AP1M2, APOD, ARG2, ARHGDIB, ARMCX1, ASCL1, AVPI1, BMP2, BMP5, BMP6, BPHL, BPIFA1, CALB1, CALCA, CANX,
CAPN2, CASP10, CCL20, CCL5, CCNC, CCNL1, CCR2, CD200, CD244, CD300A, CD34, CDC45, CDH1, CDH3, CDK17, CDKN1C, CEACAM5, CFDP1, CGA, CHMP4A, CLDN3, CLDN8, CMPK1, COL1A2, COL2A1,
COL9A2, COMP, COXFA4L2, CPQ, CRABP1, CRYAB, CTSK, CTSW, CX3CR1, CXCL12, CXCL14, CYBA, CYP1B1, CYTL1, DAPK1, DDX3Y, DEPTOR, DLK1, DNAJB6, DOK5, DSC3, DSG1, DSG3, DSP, E2F2,
EGLN3, EIF5A, EPHA3, ERG, ESR1, ESRP1, EZR, FABP7, FBXO2, FGF13, FLG, FMO5, FMOD, FNDC3B, FRMD4B, FRZB, FYB1, FZD10, FZD6, GALNT1, GCNT3, GJA1, GLO1, GLS, GNAI1,
GNPTAB, GOLGA8H, GPNMB, GPX2, GPX3, HAPLN1, HDAC9, HECA, HERPUD1, HLA-DQA1, HLA-DQB2, HMOX1, HOPX, HOXC10, HOXC6, HOXD1, HPGD, HPGDS, HSD17B11, HSPA1A, HSPA6, ICAM2, IDH2, IFNGR1, IKBKE,
IKZF1, IL15, IMPA2, INHBA, INSR, ISG20, ISLR, ITM2A, KDM5D, KLF4, KLK10, KRAS, KRT1, KRT2, LACTB2, LIMCH1, LYN, MALL, MAP7, MBNL1, MBP, ME1, MEOX2, METTL9, MFAP2,
MFHAS1, MGP, MIA, MNAT1, MOXD1, MPZL2, MYB, MYCL, NAB1, NDN, NDNF, NEDD9, NFATC3, NKG7, NR3C1, NTRK2, NTS, OAT, PAPSS2, PCNP, PDE4D, PDLIM3, PDLIM5, PDZK1IP1, PEG3,
PELI1, PENK, PGAM1, PKP2, PLA2G4A, PLCXD1, PLIN2, PLSCR4, PON3, PRKACB, PRKCQ, PROM1, PRSS16, PTBP2, PTPRE, PYCARD, QPCT, RABGGTB, RAPGEF5, RCBTB2, RIOK3, RPS4Y1, SAT1, SC5D, SCUBE2,
SERPINB5, SERPINB9, SLC17A3, SLC39A4, SLC4A4, SLK, SMCO4, SNX7, SOSTDC1, SPART, SPINT2, SPP1, SRD5A1, ST6GALNAC5, STK10, STK26, STK38L, STX7, SULF1, TAC1, TCEAL2, TCF7L2, TESC, TFPI2, TMEM123,
TMEM165, TMEM45A, TNFSF10, TOR1A, TOX, TOX3, TPD52L1, TSPAN31, TSPYL5, TUBB2A, TXNDC9, UBE2A, UGT2B28, VCAM1, VLDLR, VNN1, WT1, WWTR1, ZDHHC6, ZNF721

Set: SA-1460110
